Experiment: DNMT1 KO MOUSE GSE31626 CREEDSID GENE 1237 DOWN
Species: Mus musculus (genes given as human orthologs)
Database: ChEA3 benchmark signatures
Content: genes that go down after a single transcription factor is knocked out, knocked down or overexpressed (GEO study)

Genes (292):
ACOT9, ACSL5, ACTB, ACTG1, ACYP1, ADGRE1, ADGRL4, AHCY, AKR1A1, ALDH9A1, ALDOA, ANAPC13, ANAPC15, ANXA1, ANXA3, ANXA5, APPL1, ARAP3, ARPC3, ATP5F1B, ATP5F1E, ATP5IF1, ATP5MC3, ATP5MF, ATP5PD,
ATP5PF, ATP6V1C1, B4GALT6, BAG1, BCAP31, BIRC5, C1GALT1C1, C3, CACYBP, CALM1, CAP1, CCNA2, CCT7, CD24, CDC123, CDK1, CEBPA, CENPE, CERK, CETN3, CFDP1, CKAP4, CKS1B, CLDN15, CLTA,
CNDP2, CNN2, COTL1, COX5B, COX6A1, COX6B1, COX7A2, CRELD2, CSGALNACT2, CSRP1, CST3, CTSE, CTSG, CTSH, CYBA, CYCS, DAGLB, DAPP1, DBI, DDX39A, DIO2, DNAJB11, DNAJC9, DNMT1, DPY30,
DRAM1, DUT, DYNLL1, DYNLRB1, E2F8, EDF1, EEF1D, EIF2S2, ELANE, EMG1, EMP3, ENO1, ERH, ERP29, ESYT1, ETFA, ETFB, EXOSC7, EZH2, FAM107B, FKBP2, FLNA, FLOT2, FUT8, FXYD5,
GAPDH, GATM, GFI1, GINS1, GM2A, GNG10, GPX1, GPX3, GRIA3, GRN, GSTM1, GTF2F2, H1-4, H2BC13, H3C2, H4C3, HAT1, HDC, HEXA, HK2, HMGB2, HNMT, HNRNPAB, HNRNPF, HP,
HSDL2, HSP90B1, HSPA4, HSPA5, HSPD1, HSPE1, HSPH1, IFI30, IFRD2, IFT20, IL31RA, IRF8, ITGB7, JUN, KDELR2, KHK, KIF11, KRTCAP2, LAMP1, LAP3, LDHA, LGALS1, LIG1, LIMA1, LMNB1,
LST1, LYPLA2, MAD2L1, MAGT1, MANF, MCM5, MCM6, MCM7, MED21, MICOS10, MIEN1, MKI67, MLEC, MPO, MRFAP1, MRPL16, MRPL18, MS4A3, MTMR9, MYL6, MYLK, NAP1L4, NCAPG, NDUFA1, NDUFA13,
NDUFA2, NDUFA3, NDUFA8, NDUFA9, NDUFB10, NDUFB7, NDUFS5, NDUFS6, NKG7, NME1, NPC2, NSMCE1, NT5DC2, NUCB2, NUDC, NUDT1, NUF2, NUP107, NUP210, NUP93, OXCT1, OXNAD1, PAPSS2, PARK7, PCBP1,
PCNA, PDIA4, PEBP1, PET100, PFN1, PGAM1, PGD, PHF5A, PLAC8, POLR2H, POLR2L, PPA1, PPP1CA, PRELID3B, PRG2, PRG3, PRIM1, PROM1, PRTN3, PSMA7, PSMB2, PSMB4, PSMC3, PSMD14, PSMD5,
PTGES3, PTGR1, RAN, RANBP1, REXO2, RNASEH2C, RPA1, RPL36AL, RPL41, RPN1, RPN2, RPS27L, RRM1, RRM2, RSL24D1, S100A10, S100A8, S100A9, S1PR4, SDF2L1, SEC61G, SELENOT, SEM1, SERF2, SGPP1,
SH3BGRL3, SH3KBP1, SIGLEC5, SLBP, SLPI, SMDT1, SNRPD2, SOD1, SPCS3, SRGN, SSRP1, STK16, STMN1, STT3B, SYCE2, TACC3, TAGLN2, TCP1, TECR, TFEC, TIPIN, TMBIM6, TMCO1, TMSB10, TMSB4X,
TNFSF13, TOMM6, TOP2A, TPM4, TUBA1A, UAP1L1, UBA5, UBE2C, UCP2, USP24, VAT1, VCP, VDAC3, VIM, VKORC1, VRK1, ZNHIT1
